# GSE205070_2_v_9_mertk_mouse

Organism: Mus musculus (genes given as human orthologs)
Source: Harmonizome dataset RummaGEO Gene Perturbation Signatures
Set type: gene perturbation
Association: gene-gene perturbation associations by differential expression of genes across RNA-seq samples from NCBI GEO
Measurement: gene expression by RNA-seq

rpe c57bl/6 p25 biol rep strain c57bl/6j epithelial wildtype none direct ex vivo use vs bmdm mertkov3 biol rep bmdms strain c57bl/6j immune mertk knockout version 3 macrophage differentiation (RummaGEO, )

Increased expression (1184):
LGMN, NASP, CUEDC2, RAVER1, LGALS1, LRP12, ERI1, SLC12A7, UNC13D, IRF2BP2, ADAM15, TESK1, ABRAXAS2, CORO1A, ABCB1, POLD1, TEP1, CXCR3, RSU1, CDK18, WASHC2C, KCNN4, HSPD1, ZDHHC7, RGS14,
GATM, GALK2, MAF, KPNA2, RGS19, SLC11A1, RBPJ, WDR11, SPNS1, SIAE, TCIRG1, CD48, RAB3IL1, HSPA9, RNASEH2C, NKAIN1, DYNC1I2, APBB1IP, ARHGAP4, CNOT9, PTPN12, NLRP3, WIPF1, POC1B, PLK3,
RAB32, CCNE2, SWAP70, SDF2L1, FCGR1A, CTNNBL1, CLN3, BID, SESN1, ARHGAP18, TPD52, CPSF1, TLN1, WSB1, RAP2B, CDK20, AIM2, GNAI2, QRICH1, GLA, SLC35H1, CSF2RB, KIF3A, SLC2A6, CYP20A1,
CLTC, C1orf54, TBXAS1, ME2, PCK2, SQOR, SKAP2, PLEKHM3, CTSB, TCOF1, HMOX2, PCDHA6, VAV1, CORO7, ELL, GPR34, NFXL1, SRSF2, ADCY7, RHOH, CCDC50, SFMBT1, SF3A2, SLC35F6, ATG9B,
AP1B1, EDEM2, PLCB2, CLTA, ANKFY1, GAPDH, LHPP, CTSZ, TRIM14, MCTP1, CEP85, SLAMF7, DNASE2, CRTAP, DDX27, CD93, YBX1, AP2S1, PTK2B, CARD19, PRIM2, TAL1, ARMC5, TUBB, CD84,
SH3KBP1, CDKN2C, MYO1G, PPP1R12C, HNRNPM, MRPL4, SH3GL1, FASTKD4, MIS12, ILK, POC1A, LCP1, CDKN2D, PTGIR, RCSD1, HACD4, HAUS4, TRPV2, PARVB, MMP19, CTSG, CDC37, MTHFS, RENBP, TRERF1,
MANBA, ITGAL, P2RX7, MOCOS, ACLY, GPT2, COLGALT1, HMGCL, ARHGDIA, INPP5D, SEC11C, RIPK1, NPC1, BST2, ARRB1, VPS11, ZC3H18, PPRC1, ZPR1, SH2B3, FLNA, TMEM50A, INO80E, ITSN2, CCND1,
MAP4K1, RAB31, TREX1, TMEM273, TYROBP, CTSS, FRRS1, PAQR7, MMP27, SGSH, CCDC93, PRDX4, FYN, ARL8A, RAB5IF, LGALS9, CREG1, OSM, ETV3, GRN, C5AR1, TBC1D31, RRP1, SLCO2B1, DCLRE1C,
CHPF2, PFN1, APAF1, NUDC, PTPN1, FMNL1, STK11IP, MAZ, PNKP, TREML2, GAB3, CARD9, BUB3, LIG1, FTH1, MAN2B1, ABCC3, RANBP1, NCF4, HCK, DNAJC13, PPP1R21, NQO2, RRP7A, GALK1,
SKP2, DGLUCY, LPL, NCKAP1L, RAP1B, PDCD11, FES, ABL1, AKT1, WDR5, RASA3, SPTSSA, HMGA2, NEURL3, ASAP1, UBASH3B, P4HA1, ZRANB3, B4GALT7, SLC43A2, CLN6, TNFRSF11A, PF4, S100A4, GNAQ,
CLEC5A, SEPTIN11, GLUD1, PLEKHM1, ADISSP, MILR1, PRKCSH, HEATR5A, SPECC1, DNAJB11, JAK3, ITGA5, SP100, TMEM221, SMYD5, CD300A, SSBP4, GSDMD, CD52, BNIP2, DCK, ITSN1, PCNA, LST1, CACUL1,
FAM168B, MOSPD3, KHSRP, HGSNAT, SLC46A3, ITGB1, SNX8, ARHGAP25, UCHL5, KIAA0930, RASAL3, POLR3C, EEA1, ABHD12, ALDH2, RAB5C, NRP1, LONRF3, CMIP, PLOD3, RAD9A, SNX2, R3HDM1, NLN, SND1,
DHX38, SUMF1, MTHFD1L, UTP3, RRAGC, ARHGAP30, SERINC3, FMNL3, WDHD1, DUSP3, NOP14, TLR7, ACD, ARHGEF7, TNFSF9, SNRPC, RUVBL2, PHB2, FLVCR1, GCNT1, PPARG, TMC8, IGSF6, HAUS8, UNC93B1,
GASK1B, ACTB, SNX5, VAPB, PHKA2, SLC35B4, CCT8, PNPLA7, ATF3, TMEM219, GNPTAB, PYGB, GMFG, VRK1, ARHGAP22, IDH1, ARL11, P2RY13, SLC7A7, AP3D1, PWP2, AOAH, NAGPA, COMTD1, CCR3,
SYCE2, NCF2, ARHGEF6, CCDC71L, DAB2, IL33R, TRMT1, PIKFYVE, LAT2, NCLN, PKIB, TLR9, MS4A7, CTSA, TUBB2A, EIF4E3, TEC, NOLC1, BLNK, DGKD, TTYH3, PELP1, CTDNEP1, PLIN2, CYBB,
HPRT1, CFL1, GPSM3, ZFAND2A, SARS1, B4GALT6, RAPH1, HARS1, ODF2, DDX21, TICAM2, TBK1, SULF2, LAPTM5, PPP1R18, STAP1, KCTD20, MLKL, EID1, SETDB1, ELF4, OSBPL8, FCRL2, BAG6, PREX1,
FRMD4B, ZCCHC8, GALNT6, PRMT2IP, SLC15A3, S1PR2, ZEB2, UBE2Q1, C1QA, MAN1C1, HELB, SOAT1, NCOA4, TMEM120B, PACC1, CMTM3, ARHGAP31, EXOSC8, WAS, DUSP6, WDR62, NSD2, SLA, LRRC25, MYO1F,
HLA-DMA, VPS35L, SCPEP1, PTPRC, NCOA3, EIF4A3, GGA2, ARPC1B, STK17B, GPR157, MAP3K3, SLC2A8, NOC4L, NPTN, CD36, DHX58, KLF16, CAMK1, RNF141, TTC13, PMP22, YWHAG, SEPHS2, ZMAT3, HCFC1,
TWF2, VMA22, SH3BGRL, INPPL1, VPS26A, FASTKD3, PIP4P1, MAP3K11, LYPLA2, POLA1, LSP1, ADAM8, FARSA, OSBPL11, MCOLN2, ARL4C, IARS1, STAB1, U2AF2, GPNMB, RNF130, GMIP, TLNRD1, SF3B5, POMK,
NUP93, POLD3, UAP1L1, ABCD1, SCARF1, XTBD1, DNASE1L1, NIN, FCGRT, MON2, PI4K2A, BIN2, WDR81, FGD2, SCLY, C19orf38, DOCK10, EPN1, HVCN1, PKM, CENPO, RAP1A, EMILIN1, SPATA6, STX4,
CTSD, SF3B2, STARD3, TPR, TNFRSF1B, PLOD1, PIK3R6, PIK3CG, LRRC47, DOCK2, TYK2, ANXA5, ZDHHC14, IFI30, MPP1, FYB1, C5AR2, PPP1R9B, P2RY12, MTHFD2, STX2, ENPP1, GLB1, LAMTOR4, CTSC,
P2RY6, STARD3NL, SGPL1, ULBP1, ANKRD52, EIF4E, POLA2, TMEM171, RBFA, AMDHD2, LRRC27, CD72, NUP210, E2F2, AIF1, PLAU, MBNL1, VPS18, POFUT2, CD180, CLEC12A, CYB5R3, CCDC22, VPS33A, NUP205,
TMEM140, TM6SF1, CTDP1, SH3BGRL3, IGF2BP2, NOP2, CD28, TBC1D9B, SH3TC1, TFDP1, PPM1M, PRPF31, ARHGEF1, PEAK1, EPSTI1, IFNAR1, ST6GALNAC4, RIOX1, SNX20, CLCN5, ATP6V0A1, PDIA6, FKBP15, ETV5, GNPDA1,
CALR, PSTPIP1, EBI3, RNASE6, C3AR1, EFTUD2, DDX41, CLEC7A, COPA, RAB8B, LAMP1, CD53, SSH2, EMILIN2, ATF4, STING1, PTPRA, PCTP, TAGAP, RALB, RTN4, RUNX3, LYL1, DENND4C, NUP133,
GRK2, CEP68, ADGRE1, BABAM1, ELF2, BAZ1B, ANXA6, IRAK3, RBM17, THOC6, CEP83, NAGLU, POLQ, GDF15, ASAH1, PIAS4, F13A1, CHAF1A, CCM2, HAVCR2, IRAG2, PLEKHO2, ORAI1, BRPF1, MFSD1,
EHMT2, CIC, DNA2, RNF26, PLEKHM2, MRC1, ZMIZ1, USP5, SPIDR, ALDH3B1, CCDC88B, SMCR8, BCAT2, DOK1, RASSF2, ITGB2, DNAJC11, NINJ1, MORC3, HTRA2, PLEKHO1, C6orf62, LMO2, CCT5, UBE2I,
AP2A2, HSPA14, PGK1, LMNB2, WDR18, SMYD2, HLX, SIPA1, ACOX3, PLD3, POLR2A, MRPS15, ITGA8, GALNS, UVRAG, RAPGEF1, LIPA, SLC66A3, RIN3, RNF41, CNDP2, TPCN2, RAD54L, SERGEF, NMRAL1,
FHL3, ELANE, CYSLTR1, BLVRA, ARHGAP17, EVI2A, MYADM, GYG1, ARPC3, SYMPK, SLC43A3, GALC, P2RX4, DNMT1, HNRNPA1, SLC25A45, WASHC4, SLC37A2, IGFBP4, C1QC, GMPR2, CLEC4D, CCNK, ATP6V1F, TTYH2,
SLC16A10, ACTL6A, UBAP2L, DENND4B, PILRA, ADPRH, ATIC, WWP1, JAK1, KLF2, MED15, AP2B1, MARCO, TIFAB, PIEZO1, XRN2, HPGDS, ENTPD1, BATF, HYOU1, MMP12, PPAN, STARD9, MARCKS, TRIM8,
CAP1, ATP6V1A, SELENON, DTNBP1, PIK3CD, HPSE, RASSF4, EHBP1L1, CDC42SE2, NUP62, SNX29, ST8SIA4, AP2A1, SPEG, ANTXR2, GALNT2, C1orf162, LITAF, TPP1, DHRS3, MYO9B, THEMIS2, LRRC75A, GRB2, COMT,
SF3B4, TMEM144, MOGS, ERP29, NNT, SAP130, HIP1, CALM1, BBC3, ATP6V1C1, NOP56, MAFG, DDX18, PLCG2, MRPL3, CD33, WASHC5, MATN1, ANAPC5, GNA13, LAMTOR3, STAT4, MRTFA, SNRNP25, KDM2B,
MOB3C, NME4, PTAFR, IL2RG, GNA12, IRF8, SFXN1, LFNG, MKNK1, TMF1, SLC1A5, AHSA1, SASH1, AARS1, PTPRE, HPS6, CRAT, CYP4V2, ATP13A2, TPI1, STARD8, HECTD3, IFI27L2, BMP2K, LACC1,
IKBKB, GLRX, HEXA, ARSB, IL10RB, NUP188, YWHAH, HEBP1, BTK, LACTB, MSN, TMEM120A, HCLS1, IL17RA, TSPAN4, IL16, SH3BP5, LY9, CHST14, RASGRP4, HGS, DDX11, TOR4A, ICAM1, OTULINL,
PISD, ALDH9A1, MFSD11, C19orf47, CYTH4, TARS1, TRAPPC14, CYBA, PRCP, LPXN, HK3, SF3A3, PACS1, CHERP, TFE3, SAP30, ASPH, ARHGAP19, NAA40, RINL, MAP7D1, IFNAR2, NDST2, NCF1, KLHL6,
RPS6KA1, CD37, SELENOP, BUB1B, HEATR1, ARHGAP9, EHD4, ALOX5AP, SASH3, IL4R, NDC1, CD68, SLC29A1, GARS1, PGAM1, CIAO2A, RNF149, PTPN6, FERRY3, SCYL1, PKN1, RBM19, RNPS1, RFC2, MYC,
IL21R, CSF1R, MTCL2, TMPO, SELPLG, USP8, ZCCHC2, PREB, DUSP7, TSPAN32, AAAS, TRIM47, C4orf46, TLR6, B4GALT5, SPI1, MAP1S, B2M, PGAP6, COMMD4, CLEC4E, TBC1D5, NFATC2, GINS2, MSR1,
PIP4K2A, CLCN7, TFIP11, FNDC3B, HM13, TXNRD2, TRIB3, RALGAPA2, APRT, GPR65, NCEH1, CCR1, SLC15A4, HHEX, TMSB10, MFHAS1, LCP2, NAV2, EMP3, ADAM9, MAST3, GUSB, PLXND1, SLC40A1, NKX3-1,
AGFG1, ST3GAL5, FEN1, PLAUR, UGGT1, PRAM1, DSE, PRMT7, TMEM258, MOB3A, LY86, FXYD5, MYO5A, RAB11FIP5, RGS1, RPN2, NRM, FCER1G, ZNFX1, PLEK, NOC2L, EVI2B, CC2D1B, CCL2, ATP6V1B2,
CYRIB, DGKZ, SNX24, TNFRSF13B, SNX3, MYBBP1A, RGS10, FNIP2, ADSS1, FERMT3, FLI1, TRMT2A, TIPE2, CYBC1, VSIR, SLC9A9, ARHGEF2, RAB7A, RPN1, ENTPD7, RHOG, WARS1, KLHL5, PIK3R5, EDEM1,
CD300LB, SKI, CLN8, SLC38A7, SLC18A1, RAP2C, GIT2, PLBD2, LRWD1, WDFY1, PLXNC1, VDAC2, ACSL4, PPP4C, AUP1, LIMD2, NRP2, RAC2, TLR1, FLOT1, SRGAP2, ASB4, STEAP3, HPS1, TNFRSF14,
CLIC4, TUBGCP2, DRAM1, ATP6V0D1, EPS15, DAGLB, BRD7, ZCCHC24, RGS18, ARHGAP45, PIK3AP1, MAP4K4, ABCA1, DMAC1, NES, TREM2, SFT2D1, SBF2, SPP1, UFSP2, DPEP2, MDM2, ARPC4, NFAM1, ITPRIPL2,
PEDS1, CFP, SET, PARP1, E2F1, PTPN7, DPP7, ASL, ARSA, FIG4, TBC1D10B, SEC24D, CRLF2, EXOC4, ZBED4, SESN2, HSP90B1, DPYSL2, CERK, RASA4, WASHC1, WDFY2, VAC14, NEURL1, PARVG,
TMEM106A, NOL9, GPR183, PSMD8, CDK9, NLRP1, VPS13C, SDC3, ATP2A3, TPST2, CD14, GFM1, ZNF710, TMEM71, PACS2, CHLSN, ALDH18A1, IKZF1, CSF3R, NFE2L2, MAPK7, ANKS1A, CD86, NUP88, DOK3,
PBDC1, CEBPD, ADAP2, CHST12, SAMD1, TBC1D13, SHISA5, WDFY4, IL10, BMS1, SNX30, ESYT1, MGAT5, VPS29, IMP4, RIPK3, KCNK13, DENND1C, FBLIM1, CBFB, NRROS, NUP85, ARAP1, TGFBR2, HOXB3,
PLA2G15, SLC38A12, ISYNA1, TRIM27, IL6R, SIRPA, PRKACB, COTL1, DPPA3, HNRNPA0, AMPD3, STK10, NUP107, NFATC1, FAM20C, PADI4, GAMT, MEF2A, NFYA, RFTN1, SLC38A10, FKBP1A, NAPSA, RAP2A, SEC14L1,
NFKBID, C9orf72, SMAP2, NARS1, TOMM40, CPNE2, ARL8B, SEL1L, CYFIP1, SLC68A1, NLRC4, PLD4, CLIP2, MPHOSPH10, PIGQ, RAB3GAP2, STK4, UBTD1, CDT1, XYLT2, ATP8B4, MFSD12, GLG1, RPA2, CMTM7,
CNPY3, FAM50A, CD200R1, CTSL, SIGLEC1, SHMT2, PES1, DUS1L, MARCKSL1, FTL, ULK2, ST6GAL1, MAFB, EIF4EBP1, APOBR, GAS6, IKBKE, ARRB2, ATG7, LDHA, PID1, TECPR1, SUV39H1, LTC4S, SH3PXD2B,
DOK2, MFAP3, NHLRC3, TGFB1, IL10RA, VIPAS39, VIM, C1QB, C16orf54

Decreased expression (1268):
AASS, ABAT, ABCA2, ABCA5, ABHD14B, ABHD2, ABHD6, ABHD8, ABI3BP, ABLIM3, ACACB, ACKR3, ACYP2, ADAM23, ADAM7, ADAMTS12, ADAMTS15, ADAMTS2, ADAMTS20, ADAMTS8, ADAMTSL1, ADAMTSL3, ADGRA3, ADGRL1, ADHFE1,
ADORA1, ADRA1B, AFAP1, AFAP1L2, AGGF1, AGRN, AGT, AGTR2, AHCYL2, AHDC1, AHI1, AHR, AIF1L, AIFM3, AKAP12, AKAP19, ALDH1A2, ALDH5A1, ALDH6A1, AMMECR1, AMOT, AMOTL1, AMOTL2, AMT, ANKRD44,
ANKRD6, ANKS3, ANO1, ANO5, APBA2, APBB1, APCDD1, APLP1, APOLD1, APOO, APPL2, AQP11, ARFIP2, ARHGAP26, ARHGAP28, ARHGAP29, ARHGAP32, ARHGAP35, ARHGAP42, ARHGAP44, ARHGAP5, ARHGEF10, ARHGEF12, ARHGEF17, ARHGEF18,
ARHGEF19, ARHGEF40, ARL5B, ARMCX2, ARMCX6, ARSI, ART3, ARVCF, AS3MT, ASB13, ASPA, ASPNAT, ASTN2, ASXL3, ATAT1, ATP11A, ATP13A5, ATP1B1, ATP2B2, ATP6V1B1, ATP6V1E2, ATP9A, ATRNL1, ATXN7L3B, AUTS2,
AVPR1A, AXIN2, AXL, B4GALT2, BACE2, BACH2, BCAT1, BCO1, BCOR, BCR, BDH2, BDNF, BEND5, BEND7, BEX4, BGN, BICC1, BLACAT1, BMP1, BMP15, BMP2, BMP6, BMP7, BMPR1A, BNC2,
BOC, BPNT2, C11orf52, C1QTNF3, C1QTNF4, C1QTNF5, C1QTNF7, C21orf140, C4orf33, C4orf54, C8orf88, C9orf152, CA10, CA11, CABCOCO1, CACHD1, CACNA1C, CACNA1S, CACNB1, CADM4, CALCOCO1, CALD1, CALHM5, CALML4, CAMSAP2,
CAMSAP3, CAP2, CAPN6, CASKIN1, CAVIN2, CAVIN3, CBARP, CBX5, CBX6, CBX7, CCBE1, CCDC106, CCDC141, CCDC149, CCDC157, CCDC160, CCDC30, CCDC33, CCDC62, CCDC68, CCDC8, CCDC80, CCDC85C, CCDC92, CCDC9B,
CCK, CCN3, CCNJL, CCSER1, CD164, CD248, CDC14A, CDC37L1, CDC42BPA, CDC42EP1, CDC50A, CDH13, CDH19, CDH22, CDH4, CDIP1, CDKN1B, CDKN1C, CDR2, CDRT4, CERS1, CFAP206, CFAP54, CFAP70, CFH,
CFL2, CGN, CHD3, CHD6, CHI3L1, CHKA, CHPF, CHRD, CHRNA4, CHRNB4, CIMAP1A, CIPC, CIRBP, CITED1, CLCF1, CLCN3, CLDN1, CLDN10, CLDN12, CLDN2, CLMN, CLOCK, CLSTN1, CLTRN, CMTM4,
CMTM5, CNN3, CNPY1, CNST, CNTF, CNTFR, CNTNAP2, CNTNAP4, COBL, COBLL1, COL13A1, COL16A1, COL18A1, COL4A2, COL4A3, COL5A1, COL5A2, COL6A2, COL6A3, COL6A6, CORO2B, COX6B2, CPE, CPEB4, CPQ,
CPT1A, CPZ, CRB2, CREB3L2, CREBL2, CRHR2, CRIM1, CRIP3, CRISPLD1, CROCC2, CSAD, CSPG4, CTHRC1, CTNNAL1, CTSF, CTSK, CTXN3, CUX2, CXADR, CXXC4, CYP19A1, CYP1B1, CYP2U1, CYP7B1, CYS1,
CYSTM1, CYTL1, DAAM1, DAAM2, DAB1, DACT2, DAPL1, DBN1, DCBLD1, DCDC2, DCLK1, DCUN1D4, DDAH1, DDIT4, DDIT4L, DDO, DDR1, DDR2, DENND11, DENND2A, DENND2B, DIPK1B, DIPK1C, DLG1, DLG3,
DLG5, DLGAP1, DLK1, DLX3, DMTN, DNAH8, DNAI4, DNAJA4, DNAJB2, DOC2A, DOCK5, DOCK9, DOK6, DOK7, DPP4, DPY19L3, DPYD, DRC11, DTNA, DTX1, DUOXA2, DYNC2LI1, DZIP1, DZIP1L, EBF4,
ECHDC2, ECRG4, EDN1, EDN3, EDNRA, EFCC1, EFEMP1, EFHD1, EFNA3, EFNA5, EFNB1, EFS, EHBP1, EHD2, EHD3, EIF4B, ELOVL2, ELOVL6, ELOVL7, EMX2, ENAH, ENDOU, ENDOV, ENPP4, ENPP5,
ENTPD2, ENTREP1, EPAS1, EPB41L4A, EPB41L5, EPCIP, EPDR1, EPHA4, EPHA8, EPHB2, EPHB4, EPHX1, EPM2A, EPN2, ERLEC1, ERLN, ETNK1, EVA1A, EVC, EVC2, F2R, FADS3, FAH, FAM107A, FAM135A,
FAM13A, FAM174B, FAM181B, FAM184A, FAM199X, FAM222A, FAM241B, FAM81A, FAM8A1, FAP, FBLN5, FBLN7, FBN1, FBXL7, FBXO10, FBXO16, FBXO27, FBXO44, FBXO9, FERMT2, FGD5, FGF1, FGF7, FGFR1, FGFR2,
FGFRL1, FHIP1A, FHL1, FJX1, FKBP10, FKBP9, FKTN, FLNC, FLRT1, FLRT2, FLRT3, FLYWCH1, FMNL2, FNDC10, FNDC4, FOLR1, FOXD1, FOXF2, FOXI3, FOXO6, FRAS1, FREM1, FRMPD4, FRYL, FSTL3,
FSTL4, FXYD1, FXYD6, FYCO1, FZD1, FZD2, FZD3, FZD6, FZD8, FZD9, GAB1, GABRA4, GABRA5, GABRB1, GABRB3, GALNT10, GALNT5, GAREM1, GARIN5A, GAS1, GASK1A, GCNT2, GDF11, GGT1, GHRL,
GIP, GJA1, GJA4, GJB6, GJD3, GLDC, GLI1, GLI2, GLIS2, GLO1, GLUL, GNA11, GNA14, GNAI1, GNAL, GNAO1, GOLM2, GPC1, GPC3, GPC4, GPC6, GPM6A, GPR135, GPR139, GPR143,
GPR161, GPR173, GPR27, GPR4, GPRC5C, GPRIN2, GPX8, GRB10, GRIA3, GRIK1, GRIK5, GRK4, GSTT1, GSX2, GTF2I, GTF2IRD1, GULP1, GXYLT2, HACD3, HAPLN3, HCAR1, HDAC11, HDAC7, HEG1, HEPH,
HES5, HEY2, HHATL, HID1, HIP1R, HIPK2, HKDC1, HLF, HMCN1, HMGCLL1, HMGCS2, HMX1, HNF4A, HSBP1L1, HSDL2, HSP90AA1, HSPB2, HSPB8, HSPG2, HTRA1, HTRA3, HYCC2, HYKK, ID1, IFITM10,
IGDCC4, IGF1R, IGF2, IGF2BP1, IGFBP3, IGFBP5, IGFBP7, IGIP, IGSF1, IGSF3, IKZF4, IL17RD, IL20RA, IL25, IL33, IL34, ILDR2, INHA, INHBB, INS, INSR, INSRR, INSYN1, INTU, IP6K3,
IRS2, IRX1, IRX3, IRX4, ISCA1, ISLR, ISM1, ITGA7, ITGAV, ITGB8, ITGBL1, ITPR1, JAG1, JAKMIP2, JAM3, JCAD, JPH2, KANK4, KAT2B, KAZN, KCNA2, KCNE5, KCNH1, KCNJ11, KCNJ12,
KCNJ8, KCNK1, KCNN3, KCNQ4, KCNQ5, KCNS3, KCNT2, KCTD1, KCTD15, KCTD17, KCTD6, KDELR3, KDSR, KERA, KIAA1191, KIAA1614, KIAA1958, KIAA2012, KIF13A, KIF1A, KIF1B, KLC3, KLF12, KLF15, KLHDC7A,
KLHDC8A, KLHDC8B, KLHL12, KLHL13, KLHL24, KLHL29, KLHL30, KLHL7, KMT5B, KRABD3, KRT24, KTN1, KYAT1, L3MBTL3, LAMA1, LAMA4, LAMA5, LAMB1, LAMC1, LAPTM4B, LDHB, LGALS12, LGALS2, LGALS4, LGI1,
LGI2, LGR4, LHX2, LIMCH1, LIMK2, LLGL2, LMAN1, LMBRD1, LMOD1, LMX1B, LOXL1, LPAR1, LRBA, LRCH2, LRIG1, LRIG3, LRIT3, LRP3, LRP8, LRRC1, LRRC23, LRRC4B, LRRC52, LRRC7, LRRC73,
LRRC75B, LRTM2, LTBP3, LUM, LURAP1, LURAP1L, LVRN, LYPD6, LYPD6B, LYSMD2, LZTS2, LZTS3, MACROH2A2, MAGED1, MAGED2, MAGI2, MAGI3, MAGIX, MAML2, MAOB, MAP1A, MAP3K21, MAP4K5, MAP7, MAPK8IP1,
MARK1, MB21D2, MCC, MCHR1, MDK, ME1, ME3, MEDAG, MEGF6, MEGF9, MEIS1, MEIS2, MEST, MFAP3L, MIA, MIGA1, MIGA2, MINAR1, MLANA, MLPH, MMAA, MME, MMP11, MMP16, MMP2,
MN1, MOGAT1, MORN4, MPDZ, MPP2, MPPED2, MPV17L, MRAS, MRGPRF, MRO, MROH7, MSANTD3, MSI2, MSRB3, MSX1, MTSS2, MTTP, MTUS1, MTX3, MUSK, MYH10, MYLK3, MYO6, MYRIP, NAALAD2,
NAALADL2, NBEA, NCALD, NCAM2, NCKAP1, NCOA1, NDFIP1, NDN, NEBL, NEDD4, NEO1, NFIA, NFIB, NFIX, NGEF, NGF, NGFR, NHS, NHSL1, NID1, NID2, NIPAL1, NKAIN4, NMNAT2, NOTUM,
NPAS3, NPDC1, NPEPPS, NPNT, NPR2, NPR3, NR1D1, NR2E1, NR2F2, NRBP2, NREP, NRIP1, NRN1L, NTN4, NTNG1, NTRK2, NTRK3, NUDT12, NUDT7, NUTF2, NWD1, NXN, NYNRIN, OAZ2, OBSL1,
OC90, OCA2, OCIAD2, OGN, OLFM1, OLFML1, OLFML2A, OPLAH, OPN4, OPTN, ORMDL3, OSMR, OTX1, OTX2, OXSR1, P4HTM, PABPC1L2B, PACSIN3, PAK5, PALLD, PALM, PALM2AKAP2, PALMD, PAPLN, PAPPA,
PAQR6, PAQR9, PARD3B, PARD6B, PARVA, PAWR, PAX3, PAXX, PBX1, PBX3, PBXIP1, PCDH18, PCDHAC2, PCDHB14, PCDHB15, PCDHGA4, PCMTD1, PCNX1, PCOLCE2, PCSK5, PCSK6, PCYT1B, PDCD4, PDE1C, PDE4B,
PDE5A, PDE9A, PDGFA, PDGFC, PDGFD, PDGFRA, PDGFRB, PDILT, PDK2, PDK4, PDLIM7, PDZRN3, PFKM, PFN2, PFN4, PGAP4, PGF, PGRMC1, PHACTR1, PHACTR2, PHACTR3, PHC1, PHLDB2, PHLPP1, PHLPP2,
PHYHD1, PIK3IP1, PIK3R3, PIP4P2, PIP5K1B, PIPOX, PITPNM2, PJA2, PKDCC, PKDREJ, PKIA, PKP2, PLA2G2C, PLA2G7, PLAAT1, PLAC9, PLAT, PLCD3, PLCG1, PLCH1, PLCL1, PLEKHA6, PLEKHA7, PLEKHB1, PLK5,
PLS1, PLSCR2, PM20D1, PM20D2, PODN, PORCN, POSTN, POU2AF3, PPARA, PPARGC1A, PPFIA3, PPIL6, PPP1R12B, PPP1R14C, PPP1R1B, PPP1R26, PPP1R37, PPP1R9A, PPP2R2C, PPP2R3A, PRCD, PRDM11, PRDM16, PRIMA1, PRKAA2,
PRKCQ, PRKCZ, PRPF40B, PRRC2B, PRRX1, PRRX2, PRTG, PTCH1, PTCHD4, PTGFR, PTGIS, PTN, PTPDC1, PTPN14, PTPRK, PTPRM, PTPRT, PTPRZ1, PTS, PWWP3B, PXDN, PYGM, PYGO1, RAB11FIP2, RAB11FIP4,
RAB17, RAB27B, RAB36, RAB37, RAB39B, RAB3IP, RAI14, RAI2, RANBP17, RAP1GAP, RAPGEF3, RARB, RARRES2, RASEF, RASL11B, RASSF10, RASSF9, RBM20, RBM24, RBM33-DT, RBM46, RBMS3, RBPMS2, RCN1, RD3L,
RET, RFLNA, RFLNB, RFX3, RGMA, RHOBTB3, RHOJ, RHPN1, RIC3, RIMKLB, RND3, RNF11, RNF14, RNF152, RNF167, RNF208, RNF32, ROBO1, ROR1, ROR2, RORC, RPS6KA6, RRAGD, RRAS2, RSPO2,
RSPO3, RTL6, RTN1, RTN4RL1, RXRG, RYK, SALL2, SAMD12, SARDH, SBSN, SCARA3, SCARA5, SDC2, SDR39U1, SEC14L2, SEC62, SEMA3F, SEMA6D, SEPTIN4, SERPING1, SERPINH1, SERTAD4, SESN3, SETBP1, SETD7,
SFRP1, SFRP5, SGCE, SGK1, SGSM2, SHANK2, SHISA2, SHISA4, SHISAL1, SHROOM2, SHROOM3, SIPA1L3, SIX3, SKIL, SLC12A1, SLC13A3, SLC16A1, SLC16A2, SLC16A4, SLC19A3, SLC20A2, SLC22A17, SLC22A2, SLC22A23, SLC22A8,
SLC24A1, SLC24A5, SLC25A23, SLC25A29, SLC25A35, SLC26A4, SLC26A7, SLC2A1, SLC2A10, SLC2A12, SLC30A4, SLC35E2B, SLC35F3, SLC36A2, SLC38A3, SLC38A4, SLC39A12, SLC41A1, SLC45A2, SLC5A3, SLC5A5, SLC6A15, SLC6A2, SLC6A9, SLCO2A1,
SLITRK6, SLMAP, SMAD5, SMAD6, SMARCA1, SMARCA2, SMARCD3, SMIM1, SMIM10L1, SMPD1, SNN, SNRPN, SNTB1, SOBP, SOD2, SOD3, SORBS1, SORBS3, SORT1, SOSTDC1, SOWAHA, SOX12, SOX4, SOX5, SPATA13,
SPATA31F1, SPATA33, SPATS2L, SPIRE2, SPO11, SPOCK1, SPON2, SPRN, SPTBN1, SRGAP1, SRGAP3, SRPX2, SRR, SSPN, ST3GAL1, ST3GAL6, STC1, STEAP1, STEAP2, STK33, STK39, STON1, STON2, STXBP4, STXBP5L,
SUCO, SV2B, SV2C, SVIP, SYDE1, SYN3, SYNE2, SYNM, SYNPO2, SYT12, SYT17, SYT9, SYTL2, TACC2, TAFA3, TAFA5, TBC1D30, TC2N, TCAF1, TCF7, TCFL5, TCTN2, TDRD9, TDRP, TEAD1,
TEAD4, TEF, TENM2, TENM4, TGFBR3, THAP12, THBS1, THBS2, THBS4, THPO, THRA, THSD7A, TINAGL1, TLCD4, TLCD5, TMC7, TMCC3, TMEM106B, TMEM108, TMEM132C, TMEM232, TMEM263, TMEM45A, TMEM47, TMEM63B,
TMEM72, TMEM9, TMTC1, TMX4, TNC, TNFRSF11B, TNFRSF19, TNFRSF25, TNS1-AS1, TNS2, TNXB, TOB1, TOGARAM2, TOM1L1, TOM1L2, TPBG, TPD52L1, TPO, TRABD2B, TRHDE, TRIB1, TRIL, TRIP6, TRIQK, TRMT9B,
TSHZ2, TSPAN10, TSPAN11, TSPAN18, TSPAN5, TSPAN6, TSPAN7, TSPAN9, TSPYL5, TTC23, TUG1, TWIST1, TYR, UBE2E2, UBE2R2, UBLCP1, UBXN10, UBXN2A, UCP3, UNKL, USH1C, USP13, USP32, USP46, USP53,
USP6NL, VANGL2, VAT1L, VEGFA, VEGFC, VEPH1, VGLL3, VIPR2, VLDLR, VPS37D, VSNL1, VSTM4, WASL, WDR13, WDR35, WDR6, WDR72, WDR86, WDTC1, WFDC1, WIPF3, WNK2, WNT11, WNT2, WNT5A,
WNT9B, WSCD1, WSCD2, WWC2, XPR1, XRCC5, YAE1, YAP1, YBX2, ZBTB10, ZBTB20, ZBTB4, ZBTB47, ZBTB8B, ZC2HC1C, ZDBF2, ZDHHC2, ZFP57, ZFYVE9, ZHX2, ZHX3, ZKSCAN7, ZMYND12, ZNF23, ZNF3,
ZNF385B, ZNF423, ZNF428, ZNF454, ZNF503, ZNF507, ZNF532, ZNF536, ZNF579, ZNF608, ZNF609, ZNF629, ZNF660, ZNF664, ZNF827, ZNF853, ZNRF3, ZRANB1

Study: GSE205070
Link: https://rummageo.com/term-search?q=GSE205070
